Organism: Homo sapiens
Source: Harmonizome dataset Tahoe Therapeutics Tahoe 100M Perturbation Atlas
Set type: drug perturbation
Association: gene-drug perturbation associations by differential expression of gene following drug perturbation
Measurement: gene expression by RNA-seq

Increased expression (100):
- FN1 (fibronectin 1)
- FAM13A (family with sequence similarity 13 member A)
- ERRFI1 (ERBB receptor feedback inhibitor 1)
- ELL2 (elongation factor for RNA polymerase II 2)
- FNDC3A (fibronectin type III domain containing 3A)
- UBE2D3 (ubiquitin conjugating enzyme E2 D3)
- SMAD3 (SMAD family member 3)
- HDLBP (high density lipoprotein binding protein)
- GRB10 (growth factor receptor bound protein 10)
- TSC22D2 (TSC22 domain family member 2)
- FNBP1 (formin binding protein 1)
- ARRDC3 (arrestin domain containing 3)
- CNOT2 (CCR4-NOT transcription complex subunit 2)
- ACBD3 (acyl-CoA binding domain containing 3)
- ZFAND3 (zinc finger AN1-type containing 3)
- ITGA5 (integrin subunit alpha 5)
- HSPA9 (heat shock protein family A (Hsp70) member 9)
- HIF1A (hypoxia inducible factor 1 subunit alpha)
- ACSL3 (acyl-CoA synthetase long chain family member 3)
- MAGI2 (membrane associated guanylate kinase, WW and PDZ domain containing 2)
- PRRC2C (proline rich coiled-coil 2C)
- PPP2R2A (protein phosphatase 2 regulatory subunit Balpha)
- TFG (trafficking from ER to golgi regulator)
- HIVEP2 (HIVEP zinc finger 2)
- PTTG1IP (PTTG1 interacting protein)
- KDM6A (lysine demethylase 6A)
- HOOK2 (hook microtubule tethering protein 2)
- NALF1 (NALCN channel auxiliary factor 1)
- IFIH1 (interferon induced with helicase C domain 1)
- CD46 (CD46 molecule)
- SSBP2 (single stranded DNA binding protein 2)
- MAP4K4 (mitogen-activated protein kinase kinase kinase kinase 4)
- SEC24D (SEC24 homolog D, COPII component)
- RYBP (RING1 and YY1 binding protein)
- DDIT4 (DNA damage inducible transcript 4)
- RBM39 (RNA binding motif protein 39)
- HILPDA (hypoxia inducible lipid droplet associated)
- PRELID2 (PRELI domain containing 2)
- DDX1 (DEAD-box helicase 1)
- DIP2C (DIP2 acetate--CoA ligase C (putative))
- ABTB2 (ankyrin repeat and BTB domain containing 2)
- P4HB (prolyl 4-hydroxylase subunit beta)
- PSMC6 (proteasome 26S subunit, ATPase 6)
- POLR2A (RNA polymerase II subunit A)
- ATP2C2 (ATPase secretory pathway Ca2+ transporting 2)
- COL6A3 (collagen type VI alpha 3 chain)
- PSD3 (pleckstrin and Sec7 domain containing 3)
- SLTM (SAFB like transcription modulator)
- NPTN (neuroplastin)
- EIF2AK3 (eukaryotic translation initiation factor 2 alpha kinase 3)
- HIPK2 (homeodomain interacting protein kinase 2)
- REV3L (REV3 like, DNA directed polymerase zeta catalytic subunit)
- TXNIP (thioredoxin interacting protein)
- BLTP1 (bridge-like lipid transfer protein family member 1)
- PLEKHA1 (pleckstrin homology domain containing A1)
- CXCL8 (C-X-C motif chemokine ligand 8)
- HELZ (helicase with zinc finger)
- COPA (coat protein complex I subunit alpha)
- PAFAH1B1 (platelet activating factor acetylhydrolase 1b regulatory subunit 1)
- MEF2A (myocyte enhancer factor 2A)
- HSP90B1 (heat shock protein 90 beta family member 1)
- DSTN (destrin, actin depolymerizing factor)
- PTBP2 (polypyrimidine tract binding protein 2)
- PDE8A (phosphodiesterase 8A)
- CCNL1 (cyclin L1)
- COLEC11 (collectin subfamily member 11)
- RSAD2 (radical S-adenosyl methionine domain containing 2)
- ANKHD1 (ankyrin repeat and KH domain containing 1)
- CEP350 (centrosomal protein 350)
- SOS1 (SOS Ras/Rac guanine nucleotide exchange factor 1)
- WTAP (WT1 associated protein)
- DYRK1A (dual specificity tyrosine phosphorylation regulated kinase 1A)
- RPL5 (ribosomal protein L5)
- ITGA2 (integrin subunit alpha 2)
- NFE2L2 (NFE2 like bZIP transcription factor 2)
- ITGA3 (integrin subunit alpha 3)
- BPTF (bromodomain PHD finger transcription factor)
- RSRC2 (arginine and serine rich coiled-coil 2)
- NEK7 (NIMA related kinase 7)
- UACA (uveal autoantigen with coiled-coil domains and ankyrin repeats)
- PALM2AKAP2 (PALM2 and AKAP2 fusion)
- SLMAP (sarcolemma associated protein)
- FOXN3 (forkhead box N3)
- BCLAF1 (BCL2 associated transcription factor 1)
- KMT2E (lysine methyltransferase 2E (inactive))
- CTNND1 (catenin delta 1)
- TMEM59 (transmembrane protein 59)
- BNIP3L (BCL2 interacting protein 3 like)
- MBD5 (methyl-CpG binding domain protein 5)
- SETD5 (SET domain containing 5)
- CUL3 (cullin 3)
- MAP4K5 (mitogen-activated protein kinase kinase kinase kinase 5)
- ACTR2 (actin related protein 2)
- LIMCH1 (LIM and calponin homology domains 1)
- ACTR3 (actin related protein 3)
- JARID2 (jumonji and AT-rich interaction domain containing 2)
- XRN1 (5'-3' exoribonuclease 1)
- POFUT4 (protein O-fucosyltransferase 4)
- HMGA2 (high mobility group AT-hook 2)
- NAMPT (nicotinamide phosphoribosyltransferase)

Decreased expression (100):
ENO1, TXNRD1, VIM, AK1, PABPC1, MYO1E, PTMA, KYNU, MT2A, FNDC3B, FTL, LAMB3, PRKCA, ANXA2, NAP1L1, JMJD1C, TPT1, TMSB10, IGF2BP2, EXT1, ITGB1, GLS2, PARD3, SH3D19, LSAMP,
SRP54, DNAJC5, RERE, TM4SF1, CALU, RPS6, S100A10, MAST4, MORF4L2, ADNP, KDM4C, BNIP3, LAMC2, SMYD3, RPL11, SQSTM1, HNRNPC, RPS21, RPL19, MAP4, ARHGAP12, ZBTB20, HS2ST1, RPS3, RIGI,
MTDH, GAPDH, SMURF2, ARIH1, BAZ2B, FOXP1, IARS1, TTC17, WDR7, LDHA, HSPD1, TPM4, TPI1, TAF15, RAB10, MPZL1, TJP1, DOCK4, AKAP9, EZR, EEF2, NME7, ROBO2, CSNK1E, SLC12A6,
ARHGAP21, POTEF, CANX, INHBA, TBC1D22A, SUPT3H, HNRNPU, EHBP1, GLG1, PKM, SEMA3C, BRWD1, RPS11, JUN, MAML3, DDX17, PATJ, DDX60, CDKAL1, ARHGEF12, BZW2, APP, SETX, UBC, MYO9A

Gene set: Topotecan (hydrochloride)_NCI-H2122
Topotecan (hydrochloride) perturbation in NCI-H2122 cell line (Tahoe Therapeutics)
